metamizole sodium-2175
Homo sapiens, Harmonizome dataset CMAP Signatures of Differentially Expressed Genes for Small Molecules

Set type: small molecule perturbation
Association: gene-small molecule associations by differential expression of gene following small molecule perturbation
Measurement: gene expression by microarray

Increased expression (99):
- ADD2 (adducin 2)
- AHI1 (Abelson helper integration site 1)
- ALDH1L1 (aldehyde dehydrogenase 1 family member L1)
- APOC4 (apolipoprotein C4)
- BORCS6 (BLOC-1 related complex subunit 6)
- BRS3 (bombesin receptor subtype 3)
- C11orf16 (chromosome 11 open reading frame 16)
- CACNB1 (calcium voltage-gated channel auxiliary subunit beta 1)
- CAMK1D (calcium/calmodulin dependent protein kinase ID)
- CAT (catalase)
- CD22 (CD22 molecule)
- CD70 (CD70 molecule)
- CETN1 (centrin 1)
- CLTA (clathrin light chain A)
- CPB2 (carboxypeptidase B2)
- CPEB3 (cytoplasmic polyadenylation element binding protein 3)
- CYP2A6 (cytochrome P450 family 2 subfamily A member 6)
- DAGLA (diacylglycerol lipase alpha)
- DLG3 (discs large MAGUK scaffold protein 3)
- DNAJA4 (DnaJ heat shock protein family (Hsp40) member A4)
- DPYSL4 (dihydropyrimidinase like 4)
- DRC4 (dynein regulatory complex subunit 4)
- EGFR (epidermal growth factor receptor)
- ELN (elastin)
- FAM182B (family with sequence similarity 182 member B)
- FARP2 (FERM, ARH/RhoGEF and pleckstrin domain protein 2)
- FGF12 (fibroblast growth factor 12)
- FOLH1 (folate hydrolase 1)
- FURIN (furin, paired basic amino acid cleaving enzyme)
- GABBR2 (gamma-aminobutyric acid type B receptor subunit 2)
- GJA9 (gap junction protein alpha 9)
- GJB4 (gap junction protein beta 4)
- GRIP2 (glutamate receptor interacting protein 2)
- GRM1 (glutamate metabotropic receptor 1)
- GTF2A1 (general transcription factor IIA subunit 1)
- H2BC17 (H2B clustered histone 17)
- HIF3A (hypoxia inducible factor 3 subunit alpha)
- IFITM1 (interferon induced transmembrane protein 1)
- IL36G (interleukin 36 gamma)
- IQSEC1 (IQ motif and Sec7 domain ArfGEF 1)
- ITGB3 (integrin subunit beta 3)
- KCNJ4 (potassium inwardly rectifying channel subfamily J member 4)
- KCTD2 (potassium channel tetramerization domain containing 2)
- KLHDC8A (kelch domain containing 8A)
- KPLCE (KPRP N-terminal and LCE C-terminal like protein)
- LGR5 (leucine rich repeat containing G protein-coupled receptor 5)
- MAGEA5P (MAGE family member A5, pseudogene)
- MALL (mal, T cell differentiation protein like)
- MAPK11 (mitogen-activated protein kinase 11)
- MAPK8IP2 (mitogen-activated protein kinase 8 interacting protein 2)
- MSI1 (musashi RNA binding protein 1)
- MXD4 (MAX dimerization protein 4)
- MYCN (MYCN proto-oncogene, bHLH transcription factor)
- MYO1E (myosin IE)
- NCKIPSD (NCK interacting protein with SH3 domain)
- NF2 (NF2, moesin-ezrin-radixin like (MERLIN) tumor suppressor)
- NKX2-1 (NK2 homeobox 1)
- NPPA (natriuretic peptide A)
- PCDH9 (protocadherin 9)
- PCSK7 (proprotein convertase subtilisin/kexin type 7)
- PDK2 (pyruvate dehydrogenase kinase 2)
- PDK4 (pyruvate dehydrogenase kinase 4)
- PDLIM7 (PDZ and LIM domain 7)
- PFKFB4 (6-phosphofructo-2-kinase/fructose-2,6-biphosphatase 4)
- PIGQ (phosphatidylinositol glycan anchor biosynthesis class Q)
- PPP2R1B (protein phosphatase 2 scaffold subunit Abeta)
- PTPRN2 (protein tyrosine phosphatase receptor type N2)
- PYCR3 (pyrroline-5-carboxylate reductase 3)
- RAB6B (RAB6B, member RAS oncogene family)
- RASAL2 (RAS protein activator like 2)
- RASGRF1 (Ras protein specific guanine nucleotide releasing factor 1)
- RB1 (RB transcriptional corepressor 1)
- REC8 (REC8 meiotic cohesin complex component)
- RHEB (Ras homolog, mTORC1 binding)
- SCUBE3 (signal peptide, CUB domain and EGF like domain containing 3)
- SDS (serine dehydratase)
- SEC61A2 (SEC61 translocon subunit alpha 2)
- SELPLG (selectin P ligand)
- SH2D4A (SH2 domain containing 4A)
- SLC12A4 (solute carrier family 12 member 4)
- SLC15A1 (solute carrier family 15 member 1)
- SLC17A2 (solute carrier family 17 member 2)
- SLC48A1 (solute carrier family 48 member 1)
- SNAPC2 (small nuclear RNA activating complex polypeptide 2)
- SOCS3 (suppressor of cytokine signaling 3)
- SPTBN1 (spectrin beta, non-erythrocytic 1)
- TAS2R14 (taste 2 receptor member 14)
- TBX10 (T-box transcription factor 10)
- TCN1 (transcobalamin 1)
- TCP10L3 (t-complex 10 like 3 (pseudogene))
- TIMELESS (timeless circadian regulator)
- TMEM176A (transmembrane protein 176A)
- TNFSF14 (TNF superfamily member 14)
- TRPC1 (transient receptor potential cation channel subfamily C member 1)
- TXK (TXK tyrosine kinase)
- ZC3H7B (zinc finger CCCH-type containing 7B)
- ZIC3 (Zic family zinc finger 3)
- ZMIZ2 (zinc finger MIZ-type containing 2)
- ZNF609 (zinc finger protein 609)

Decreased expression (99):
TAF15, IFNAR1, LSM14B, GSTZ1, LOC390998, RUSC2, ZNF215, GLCE, TSPAN13, ZFYVE16, TAS2R10, CPNE1, FMO4, HECTD3, POM121, GPR22, MEFV, LIG4, RNF126P1, TEDC2, ZNF747, PIM1, BPHL, RNF122, PHC1,
SCML2, DNAL4, BMAL2, ZBTB25, USB1, OR7E47P, SYCP2, PCDHGA10, RAB3IL1, PDE6H, IFT81, ATAD3A, TMEM242, MYBL1, COL9A2, MAFB, TRPV1, H2BC9, PMFBP1, TIGD6, CCDC9, NPM3, LZTS3, H2AC17, ZNF76,
GSTCD, TRPS1, CILK1, RETN, SETD1A, CLCF1, C1orf159, DEPTOR, MGC12488, TRPV6, CLCN5, C6orf47, AMPD2, IFI6, THRAP3, MTMR12, GALNT12, ZC4H2, TSPOAP1, STAT5A, TMEM187, MAPK3, CCRL2, ITPKB, BHLHE41,
CLSPN, DOK3, CPTP, CDR2L, TRAF2, ZNF426, DCAF13, INO80D, C2CD2, GRAMD1B, DDX60, KLF13, KRT8P12, USP5, UNC13B, CIAO3, GALE, FCGR1A, ANKRD13C-DT, ZBTB6, BSPRY, CD9, ATXN2, PRKAB2
